# Genes Up-Regulated In Ume1 Suppressor Deletion In Htt103Q Yeasts Vs Control Htt25Q Strain GSE18644

Organism: Mus musculus
Source: Enrichr library HDSigDB Mouse 2021
Set type: gene signatures collected for Huntington's disease research
Resource: https://www.hdinhd.org/

Genes (147):
Hspa8, Ddx18, Ciapin1, Tsen2, Polr3e, Rrp1, Csl, Mccc1, Chat, Gnl3l, Ppan, Slc7a5, Surf6, Ddx51, Acss2, Hspa1l, Setx, Cat, Slc7a11, Abhd4, Arg1, Gnl3, Ngdn, Ormdl2, Fbp1,
Prkar1b, Slc7a9, Slc7a7, Camk1, Prodh, Pgm5, Bud23, Imp4, Gtf2h2, Urod, Ash2l, Plaa, Rbm19, Hspa1b, Mdh2, Acss1, Slc25a29, Nsun5, Rsl24d1, Abhd5, Me1, Aldh5a1, Atg5, Prodh2, Eif5a2,
Tiprl, Nom1, Eef1akmt2, Dhx33, Adipor1, Prmt1, Sco2, Prmt8, Dgat1, Cps1, Mlh3, Rrp1b, Rpf1, Slc35f5, Ddx3y, Vcpkmt, Slc5a5, Trmt44, Sco1, Nfx1, Gpn2, Trmt11, Abcd2, Ddx17, Ormdl1,
Ddx3x, Slc25a20, Slc25a35, Naa20, Slc7a8, Rexo4, Hectd2, Dus4l, Prkar2a, Cilk1, Ctu2, Eif5a, Hacl1, Hspa1a, Abcd1, Trmt61a, Hspa2, Abcb7, Ate1, Trappc5, Spout1, Exosc2, Rpf2, Slc25a34, Gid4,
Ddx31, Ttc4, Rpia, Adi1, Ddx5, Ass1, Crat, Tent4b, Tgs1, Dus1l, Slc7a6, Alkbh8, Ormdl3, Me2, Trmt13, Kti12, Tsg101, Naf1, Adipor2, Arg2, Hibch, Cth, Dmc1, Tent4a, Eif4a3l1,
Gpn1, Pgm1, Ddx52, Fbp2, Imp3, Immp2l, Camkk2, Lyar, Slc7a13, Yrdc, Camk1g, Prkar2b, Nsa2, Exosc5, Rrs1, Slc10a7, Rrn3, Cwc27, Msra, Gmip, Ythdf2, Slc7a10

Study: GSE18644
